Organism: Homo sapiens
Source: Enrichr library RummaGEO DrugPerturbations 2025
Set type: genes differentially expressed after treatment with a drug or compound
Resource: https://rummageo.com/

Up-regulated or higher (1758):
ABAT, ABCA10, ABCA3, ABCB6, ABCC1, ABCC10, ABCC5, ABHD15, ABHD16A, ABHD4, ABI3BP, ABLIM1, ABLIM2, ABLIM3, ABTB2, ACAA2, ACAP3, ACD, ACHE, ACO2, ACOX1, ACP2, ACSF2, ACSS1, ACSS3,
ACVR1, ADAM10, ADAM19, ADAM23, ADAM8, ADAMTS14, ADAMTS18, ADAMTS5, ADAMTSL5, ADCK5, ADCY1, ADCY9, ADGRB2, ADGRF4, ADGRF5, ADGRG1, ADGRG2, ADGRL2, ADIPOR1, ADPGK, AFAP1, AGA, AGER, AGPAT1, AHDC1,
AHNAK2, AHR, AIFM2, AKAP13, AKAP17A, AKAP5, AKT1, AKTIP, ALCAM, ALDH1A3, ALDH3A1, ALDH3A2, ALDH5A1, ALG12, ALPP, AMFR, AMHR2, AMIGO1, AMOTL1, AMPD3, AMZ2, ANGPTL2, ANK2, ANKRD1, ANKRD13B,
ANKRD29, ANKRD34B, ANKRD9, ANO1, ANO6, ANOS1, ANTXR1, ANTXR2, ANXA6, ANXA8L1, AOPEP, AP3S2, AP5M1, APBB1, APCDD1, APH1B, APIP, APLP1, APLP2, APOBEC3G, AQP10, AQP4, ARB2A, AREL1, ARFGAP3,
ARFGEF2, ARG2, ARHGAP20, ARHGAP28, ARHGAP31, ARHGAP35, ARHGAP5, ARHGAP9, ARHGEF11, ARHGEF28, ARK2C, ARL14EP, ARL15, ARL8A, ARMCX2, ARMH4, ARNT2, ARPIN-AP3S2, ARRB1, ARSA, ARSG, ARVCF, ASAH1, ASPSCR1, ATF6,
ATG2B, ATOSA, ATP10D, ATP13A4, ATP13A5, ATP1B1, ATP2B4, ATP6AP1, ATP6AP2, ATP6V1E1, ATP6V1F, ATP6V1G1, ATP6V1G2, ATP8A1, ATP8B4, ATP9A, ATRAID, ATXN1, ATXN10, AUTS2, B2M, B3GALT4, B3GNT9, B4GALT1, B4GALT4,
BAAT, BACE2, BAIAP2L1, BAMBI, BANK1, BATF, BCAM, BCL11B, BCL2L13, BCOR, BCR, BEAN1, BEND7, BET1L, BICDL1, BID, BLCAP, BLTP3A, BLVRA, BLVRB, BMAL1, BMP1, BMP2, BMP3, BMP4,
BMP6, BMP7, BMP8B, BMPR2, BNIP2, BNIP5, BOK, BPGM, BRAT1, BRD1, BRINP1, BRPF3, BSCL2, BSDC1, BTBD6, BTBD9, BTN2A1, BTN2A2, BUB1B-PAK6, C11orf87, C1GALT1, C1orf116, C1orf198, C1QL3, C2CD3,
C2CD4C, C2orf72, C5, C6orf132, C6orf47, C6orf89, C8orf48, CABIN1, CABLES2, CACNA2D1, CACNA2D3, CACNG4, CADM1, CADM2, CADM4, CADPS2, CALD1, CALU, CAPN1, CAPN13, CAPNS2, CARD10, CASD1, CASQ2, CASZ1,
CAVIN2, CBFA2T3, CBLN3, CBX2, CBX4, CCDC120, CCDC126, CCDC127, CCDC134, CCDC186, CCDC80, CCDC85A, CCDC92, CCDC9B, CCNDBP1, CCP110, CCPG1, CCSER2, CCZ1B, CD151, CD22, CD276, CD55, CD59, CD81,
CD82, CD99, CDC42BPA, CDC42BPG, CDC50B, CDH11, CDH2, CDH23, CDH24, CDHR1, CDIPT, CDK14, CDK5, CDKAL1, CDPF1, CDR2L, CDYL, CEACAM19, CEACAM6, CELSR1, CELSR2, CEMIP2, CEP112, CEP131, CEP170B,
CERCAM, CERS6, CES4A, CHMP6, CHORDC1, CHPF, CHPF2, CHST10, CHST12, CHST14, CHST15, CHST2, CHSY3, CHURC1-FNTB, CIAO3, CILP2, CKAP4, CLCN5, CLCN7, CLDN1, CLDN8, CLDND1, CLIC2, CLIC3, CLIC5,
CLSTN1, CLSTN2, CLU, CMKLR2, CMTM1, CMTR1, CNKSR2, CNNM1, CNOT12, CNPY3, CNPY4, CNRIP1, CNTN5, CNTNAP3, COA8, COBLL1, COG1, COG5, COL17A1, COL28A1, COL4A1, COL4A2, COL4A3, COL4A4, COL4A5,
COL4A6, COL5A1, COL6A1, COL6A2, COL8A1, COLGALT2, COPB1, COPG1, COPZ2, COX19, CPA6, CPLANE1, CPNE1, CPPED1, CPQ, CPT1A, CR2, CRACDL, CRB3, CREB3L1, CREB3L2, CREB3L4, CRELD2, CRIM1, CRISP3,
CRLF1, CROT, CRY2, CSNK1E, CST2, CST5, CTF1, CTIF, CTSA, CTSB, CTSD, CTSE, CTSH, CTSL, CTSZ, CUEDC1, CUTA, CUX1, CXCL16, CXCR4, CYB561, CYB5R1, CYB5R3, CYBRD1, CYFIP2,
CYP1A1, CYP26B1, CYP27C1, CYP2R1, CYP2S1, CYP2W1, CYP4V2, CYRIA, CYTH1, DAAM1, DAB2, DACT1, DACT2, DAGLB, DAPK2, DAPP1, DBNL, DCBLD1, DCLK1, DCTN5, DCXR, DDR1, DDX3Y, DDX60L, DENND1B,
DENND6B, DGAT1, DGAT2, DGCR2, DGCR6L, DHRS1, DHRS12, DHRSX, DIP2C, DIPK1A, DIRAS1, DIS3L, DISP1, DISP2, DKK2, DKK3, DLG5, DLGAP4, DMPK, DMRT2, DMRT3, DMRTA2, DMWD, DNAJB2, DNAJB9,
DNAL4, DOCK11, DOCK2, DOCK4, DOCK8, DOK5, DOK7, DPYSL5, DRAM1, DRC8, DRD1, DRD2, DST, DUOXA1, DUOXA2, DUSP22, DUSP28, DYNLT3, ECE1, ECM1, EDEM2, EDEM3, EDN1, EFL1, EFR3B,
EGFL7, EHD3, EIF1AY, EIF2AK1, EIF2AK3, EIF4E3, EIF5A2, ELAPOR2, ELMO2, ELOVL5, EMB, EMC10, EMC7, EML1, EMP2, ENTPD4, ENTREP1, ENTREP2, EP300, EPB41L1, EPB41L3, EPB41L4A, EPDR1, EPHA1, EPHA3,
EPHA4, EPHA5, EPHA7, EPHB3, EPPK1, ERAP1, ERAP2, ERBB2, ERBB4, ERCC4, ERCC6, ERGIC3, ERLEC1, ERO1B, ESAM, ESM1, EVA1A, EVA1C, EVC2, EVPL, EXD2, EXOC2, EXOC6B, EXOC7, EXT2,
EYA2, F13A1, F8A2, F8A3, FAAP20, FADS2, FAM110B, FAM110C, FAM114A1, FAM120C, FAM167A, FAM171B, FAM174A, FAM174B, FAM177A1, FAM187A, FAM20C, FAM220A, FAM234A, FAM43A, FAM50B, FAM89B, FANCE, FARP1, FASTK,
FAT1, FBF1, FBH1, FBLIM1, FBLN1, FBLN2, FBLN5, FBLN7, FBN1, FBP1, FBRS, FBXL16, FBXL17, FBXL7, FBXO2, FBXO3, FBXO7, FBXO9, FBXW12, FBXW4, FEM1B, FEZF1, FGD3, FGFR2, FGL2,
FILIP1L, FKBP10, FKBP14, FKBP7, FKBP9, FKRP, FLOT2, FLRT2, FLRT3, FMN1, FN1, FN3KRP, FNDC10, FNDC3B, FNDC4, FOXC1, FOXI3, FOXRED2, FRAS1, FRMD3, FRMD8, FRMPD4, FRY, FSCN2, FSTL1,
FSTL3, FURIN, FUT3, FXYD3, FZD1, FZD10, FZD7, FZD8, GABBR1, GABBR2, GAL3ST4, GALC, GALNS, GALNT1, GALNT10, GALNT11, GALNT14, GARIN1B, GARRE1, GAS2L2, GAS6, GASK1B, GATA3, GATA4, GATM,
GBA1, GBGT1, GBP4, GCAT, GCLC, GCNT4, GDE1, GET4, GGA1, GGA3, GGTLC1, GIT1, GJA1, GKN1, GLG1, GLI2, GLI4, GLIS2, GLRB, GLUL, GM2A, GNE, GNG11, GNL1, GNPTG,
GOLGA2, GOLGA8B, GOLGA8G, GOPC, GOSR1, GOSR2, GPAT2, GPC1, GPC4, GPC5, GPNMB, GPR107, GPR137, GPR143, GPR153, GPR156, GPR157, GPR161, GPR176, GPR22, GPR27, GPR37, GPRC5A, GPRC5B, GPRIN2,
GPSM1, GPX3, GREP1, GRID1, GRIK5, GRIPAP1, GRK1, GRN, GSAP, GSN, GSTK1, GSTM3, GSTM4, GSTT2B, GTF2I, GTF2IRD1, GTF2IRD2B, GTPBP1, GUCA2A, GUCA2B, GUCD1, GUCY1A2, GUSB, H2BC12, H2BC15,
H2BC4, H2BC5, H4C15, HAGH, HAPSTR1, HCN4, HEATR5A, HECW2, HEG1, HERC1, HERC2, HERPUD2, HES6, HEXA, HFE, HGFAC, HGSNAT, HHAT, HIVEP1, HLA-A, HLA-B, HLA-C, HLA-DQB2, HLA-E, HLA-F,
HMSD, HOMER2, HORMAD1, HOXD10, HOXD11, HOXD3, HOXD4, HPS5, HR, HS6ST1, HSD3B7, HSPA2, HSPB1, HSPG2, HTRA1, HTRA3, HUNK, HUWE1, ICOSLG, IDUA, IFITM10, IFNGR1, IFT20, IFT27, IGF2R,
IGFBP2, IGFBP4, IGFBPL1, IGFL2, IGSF3, IGSF8, IGSF9, IGSF9B, IL13RA1, IL32, IL4R, ILK, ILRUN, INA, INHBB, INKA2, INPP4B, INTS15, IQCE, IQCK, IQGAP1, IRAG1, IRF5, IRF6, IRGQ,
IRX1, IRX2, IRX3, ITFG1, ITGA4, ITGAM, ITGAV, ITGB5, ITGB6, ITGB8, ITM2C, ITPK1, ITPKA, ITPR3, IZUMO1, IZUMO4, JAG1, JAG2, JAKMIP3, JARID2, JDP2, JHY, JOSD1, JUP, KANK1,
KCND2, KCNH2, KCNK13, KCNN2, KCNN4, KCNQ1, KCNS3, KCTD12, KCTD13, KCTD20, KCTD8, KDELR1, KDELR2, KDELR3, KDM5D, KHDRBS2, KHK, KIAA0040, KIAA0232, KIAA0319L, KIAA1549, KIAA1549L, KIAA1614, KIAA1671, KIF13A,
KIF1A, KIF26A, KIFC2, KIT, KLC1, KLC4, KLF12, KLF13, KLHDC10, KLHDC7B, KLHL22, KLHL36, KLK10, KLK5, KLKB1, KLRF1, KMT2C, KRABD3, KRT6A, KRTAP5-2, L1CAM, L3HYPDH, LACTB, LAMA4, LAMC1,
LAMC2, LAMP3, LAPTM4A, LAYN, LCMT1, LDAF1, LEF1, LEMD2, LFNG, LGALS12, LGALS3BP, LGALS9, LGALS9C, LGALSL, LGI2, LGI3, LGMN, LGR5, LGR6, LHFPL6, LIMCH1, LIMK2, LIN7A, LIPH, LITAF,
LMBR1, LMBRD2, LMF1, LMF2, LMO3, LMO7, LOXL1, LPCAT2, LPIN2, LRFN3, LRP10, LRP1B, LRP3, LRRC1, LRRC37A3, LRRC45, LRRC66, LRRN2, LRRTM1, LTBP1, LTBP3, LY6G6C, LYNX1, LYPD1, LZTR1,
MAB21L4, MADD, MAFA, MAG, MAGED1, MAGED2, MAGEH1, MAMDC2, MAN1B1, MAN2A2, MAN2B1, MAN2B2, MANBA, MAOA, MAOB, MAP1B, MAP1LC3A, MAP2K5, MAPK11, MAPK13, MAPK14, MAPK8IP1, MAPKBP1, MARCHF2, MARVELD1,
MATN2, MAU2, MBNL2, MBOAT7, MBTPS1, MCC, MCM5, MDGA1, MEA1, MEGF6, MEGF8, MEGF9, MELTF, MESD, METAP2, METRNL, METTL9, MEX3D, MFAP3L, MFGE8, MFSD11, MFSD6, MGAT4A, MGAT5B, MICA,
MICALL2, MID2, MIMS2, MINDY2, MINDY3, MIOS, MLPH, MMAB, MMP11, MMP14, MMP16, MMP24OS, MMP28, MMP7, MMP9, MMUT, MN1, MOAP1, MOB3C, MOGS, MORC2, MOSPD2, MPC1, MPG, MPST,
MPZ, MPZL1, MRAS, MRGPRE, MRTFA, MSLN, MTARC2, MTCL2, MTMR3, MTSS1, MUC12, MUC15, MUC3B, MVB12B, MXRA5, MXRA8, MYCBP2, MYEF2, MYH14, MYL12A, MYL9, MYLK4, MYO1D, MYO5B, MYO5C,
MYO7B, MYORG, MYOZ1, NACAD, NACC2, NAGA, NAGK, NAGLU, NANOS1, NAPRT, NAT9, NAV2, NBPF11, NBPF12, NBPF15, NCAPG, NCF2, NCKAP5, NCOA1, NCOA7, NCOR2, NCSTN, NDFIP1, NDST2, NDST3,
NDUFA6, NEBL, NECTIN2, NECTIN3, NEDD9, NEK9, NEO1, NETO1, NEU4, NEURL1B, NFE2L1, NFIX, NGRN, NIBAN1, NINJ1, NIPA1, NIPAL2, NLGN4Y, NLRC5, NOMO2, NPAS2, NPNT, NPRL3, NPTN, NPTXR,
NPY1R, NR1I2, NR3C2, NRBP2, NRCAM, NREP, NRM, NRXN3, NSMCE3, NTAN1, NUCB1, NUCB2, NUDCD3, NUDT16L1, NXPH2, OGDH, OGFOD3, OLFM1, OLFM2, OLFML2A, OLFML2B, OPN3, OPTN, OR51D1, ORAI2,
ORMDL3, OSBPL5, OSGIN1, OTUD5, P3H4, P4HA2, P4HB, PABPC4L, PACS2, PACSIN2, PALB2, PALLD, PALM, PAQR4, PARD3B, PARP11, PARP16, PARP3, PARP6, PARVA, PCDH18, PCDH20, PCDHA4, PCDHB2, PCLO,
PCSK6, PCYOX1, PDE4B, PDE4DIP, PDGFA, PDGFB, PDPK1, PDXDC1, PDXK, PDZD2, PDZD4, PEDS1, PEG10, PEG3, PERP, PGAP2, PGBD5, PGCKA1, PGLYRP4, PGM5, PHF12, PHF2, PHKB, PHLDB1, PHYH,
PHYHIPL, PI4K2B, PICK1, PID1, PIEZO2, PIGH, PIGS, PIGT, PIGU, PIK3R1, PIWIL4, PJVK, PKD1, PKDCC, PKP2, PLA2G15, PLA2G4C, PLA2R1, PLAAT3, PLAT, PLCD3, PLCE1, PLCG2, PLCXD3, PLD3,
PLD5, PLEKHA1, PLEKHG4B, PLEKHG6, PLEKHO2, PLOD1, PLPP1, PLSCR4, PLXDC2, PLXNA2, PLXNA3, PLXNB2, PLXND1, PMEPA1, PMM1, PNMA6A, PNMA8A, PNPLA2, PNPLA8, PODXL, POFUT2, POLGARF, POMT2, PON2, PON3,
PORCN, PPBP, PPIC, PPL, PPP1R18, PPP1R2, PPP1R37, PPP1R3C, PPP1R3F, PPP1R3G, PPP2R2C, PPP2R5B, PPP6R2, PRAF2, PRCP, PRDM11, PRDM13, PRDM5, PRKAR1B, PRKCQ, PRLR, PROX1, PRR15, PRR5, PRR9,
PRRC1, PRRG1, PRRG2, PRRG4, PRSS12, PRSS22, PRSS35, PRTN3, PRXL2A, PRXL2B, PSEN1, PSEN2, PSG5, PSG6, PSG8, PSMA7, PSTPIP2, PTGES, PTGFRN, PTGR1, PTGS2, PTHLH, PTK7, PTPMT1, PTPN21,
PTPN9, PTPRD, PTPRE, PTPRJ, PTPRK, PTPRS, PTPRT, PTPRU, PWWP3A, PXDC1, PXDN, PXYLP1, PYCARD, PYCR1, PYGO1, R3HDM4, RAB11FIP3, RAB11FIP4, RAB11FIP5, RAB15, RAB23, RAB3IL1, RAB42, RABEP2, RABGAP1,
RABGAP1L, RABL2B, RAD50, RAD51AP2, RAET1L, RAI14, RAI2, RALGAPA1, RALGAPB, RANBP17, RANBP9, RAPH1, RARA, RASD2, RASGEF1B, RASGRF1, RASGRP1, RASL10B, RASSF10, RASSF3, RBFOX2, RBM20, RBP1, RCAN2, RDX,
RELL1, RETREG1, RETSAT, RGS11, RGS12, RGS18, RGS7BP, RHBDD2, RHBDF1, RHBDL1, RHBDL3, RHOT1, RHOU, RIGI, RIMS1, RIN3, RING1, RMND5B, RNASE1, RNF121, RNF135, RNF141, RNF144A, RNF144B, RNF150,
RNF166, RNF185, RNF19A, RNF20, RNF207, RNF213, RNF24, RNF39, RNF43, RNPEPL1, ROBO1, RORA, RPS27L, RPS4Y1, RPS6KA6, RRAS, RTKN2, RTL5, RTL6, RTN4R, RUNX3, RXFP1, S1PR3, SACK1F, SAMD10,
SAMD9L, SAMHD1, SANBR, SAP30L, SCAMP2, SCAPER, SCARA3, SCARF2, SCCPDH, SCD5, SCN1B, SCN3B, SCNN1B, SDC1, SDC2, SDC4, SDCBP2, SDF2, SDK1, SDR42E1, SEC14L2, SEC23A, SEC24D, SECISBP2L, SEL1L,
SEL1L3, SELENOM, SELENOW, SEMA3C, SEMA3D, SEMA3F, SEMA4F, SEMA5A, SEMA6D, SEPTIN3, SEPTIN5, SEPTIN8, SERF2, SERHL2, SERINC2, SERINC3, SERPINB7, SERPINB9, SERPINE2, SERPINH1, SERTAD4, SESTD1, SETBP1, SEZ6L2, SFRP1,
SFTPA2, SGCB, SGCE, SGSH, SGSM3, SH2B1, SH3BP2, SH3D19, SH3TC2, SHANK2, SHARPIN, SHC2, SHC3, SHROOM3, SHROOM4, SIDT1, SIK2, SIL1, SIPA1L2, SIRAL2, SIRPA, SIRT2, SIRT3, SKIC2, SKIDA1,
SKIL, SLC12A2, SLC12A7, SLC15A2, SLC16A2, SLC16A9, SLC17A5, SLC1A3, SLC1A4, SLC22A23, SLC22A3, SLC22A5, SLC24A3, SLC25A23, SLC25A37, SLC25A45, SLC26A1, SLC26A11, SLC26A5, SLC27A2, SLC27A6, SLC29A3, SLC2A4RG, SLC2A5, SLC2A8,
SLC2A9, SLC31A2, SLC35A2, SLC35B2, SLC35B3, SLC35E4, SLC36A4, SLC37A3, SLC38A10, SLC39A13, SLC39A7, SLC39A9, SLC40A1, SLC44A2, SLC46A1, SLC48A1, SLC49A4, SLC4A11, SLC9D1, SLCO2A1, SLCO3A1, SLFN5, SMAD3, SMAD6, SMIM29,
SMIM44, SMPD1, SMTN, SNCA, SNED1, SNPH, SNRPN, SNX19, SNX25, SOCS1, SOD3, SORCS2, SORT1, SOS2, SOWAHB, SOX11, SOX4, SOX9, SPARC, SPATA18, SPECC1L, SPG7, SPINK1, SPINT1, SPINT2,
SPNS2, SPOCD1, SPPL2A, SPRR3, SPSB3, SPTBN1, SPTBN2, SPTBN5, SRP14, ST3GAL4, ST3GAL5, ST6GALNAC1, ST6GALNAC2, STAP2, STARD10, STAT3, STIM1, STK33, STK38, STK38L, STOML1, STON2, STS, STX4, STXBP6,
SUGCT, SUN1, SUN2, SUSD1, SUSD2, SUSD5, SUSD6, SV2C, SWAP70, SYK, SYNGR2, SYNPO, SYT13, SYT17, SYT9, SYTL2, SYVN1, TACC2, TACR1, TAGLN, TALDO1, TANC2, TAOK2, TAPBP, TAPBPL,
TARS3, TBC1D10B, TBC1D16, TBC1D2, TBXT, TCEA3, TCF20, TCF7L1, TCF7L2, TCHHL1, TCP11L1, TDRD10, TEAD2, TENM3, TEPSIN, TESC, TEX36, TFCP2L1, TFE3, TFEB, TFF1, TFPI2, TGFA, TGFB1I1, TGFB2,
TGM1, TGOLN2, THBD, THBS1, THSD4, TIAM2, TIGD5, TIMP2, TIMP3, TINAGL1, TINF2, TLE5, TLN2, TLR2, TLR6, TMBIM1, TMC5, TMC6, TMED10, TMED3, TMED4, TMEM120A, TMEM127, TMEM131, TMEM132A,
TMEM139, TMEM150C, TMEM151A, TMEM168, TMEM171, TMEM179, TMEM184A, TMEM184B, TMEM198, TMEM200B, TMEM200C, TMEM214, TMEM255B, TMEM259, TMEM38A, TMEM40, TMEM45A, TMEM47, TMEM59L, TMEM62, TMEM63B, TMEM71, TMEM87A, TMEM87B, TMEM9,
TMEM98, TMOD3, TMPRSS11F, TMPRSS6, TMSB4Y, TNFAIP1, TNFRSF11A, TNFRSF21, TNFSF15, TNS1, TNS3, TOLLIP, TOM1, TOR4A, TOX2, TP53I11, TP53I13, TP53I3, TP53INP2, TP73, TPST1, TPTEP2-CSNK1E, TRAM1, TRAM2, TRIM16,
TRIM21, TRIM22, TRIM24, TRIM27, TRIM29, TRIM3, TRIM4, TRIM44, TRIM47, TRIM56, TRIM65, TRIM68, TRIOBP, TRIP11, TRPA1, TRPC4AP, TRPM4, TRPV4, TSC2, TSG101, TSPAN12, TSPAN13, TSPAN15, TSPAN2, TSPAN3,
TSPAN4, TSPAN7, TSTD1, TTC28, TTC38, TTC7A, TTC9, TTLL11, TUB, TUBA1A, TUBA4A, TUFT1, TUT7, TXNDC11, TXNDC5, TYRO3, UBE2D4, UBE2H, UBE2J1, UBE2Q2, UBL3, UBR1, UBR7, UGGT2, UGT1A3,
ULBP2, ULK2, UNC119, UNC45A, UNKL, UPK3B, URGCP-MRPS24, USP11, USP42, USP51, USP53, USP9Y, UTY, UVSSA, VCAM1, VEPH1, VGLL1, VILL, VIPAS39, VIT, VPS13D, VPS35L, VPS39, VPS41, VPS9D1,
VSIG10, VSIR, VSNL1, VSTM2L, VWA2, VWA5A, WDFY4, WDR13, WDR41, WDR76, WFS1, WHAMM, WIPF1, WIPF3, WIPI1, WIPI2, WNK2, WNT10A, WNT11, WNT3, WNT4, WNT5A, WNT6, WNT7A, WNT7B,
WNT9A, WWC3, XBP1, XK, XKR7, XKRX, XPNPEP3, XPR1, XXYLT1, YIPF3, YIPF5, ZBED2, ZBTB34, ZBTB6, ZC3H7B, ZDHHC18, ZDHHC4, ZFAND3, ZFP3, ZFP41, ZFP92, ZFPM1, ZFPM2, ZFTRAF1, ZFY,
ZG16B, ZKSCAN3, ZMAT3, ZMYND11, ZNF219, ZNF250, ZNF316, ZNF334, ZNF385B, ZNF398, ZNF431, ZNF451, ZNF469, ZNF503, ZNF512B, ZNF517, ZNF592, ZNF623, ZNF629, ZNF641, ZNF646, ZNF655, ZNF7, ZNF704, ZNF714,
ZNF764, ZNF774, ZNF853, ZNF880, ZNFX1, ZSCAN29, ZXDA, ZXDB

Down-regulated or lower (1058):
SERBP1, SLC25A15, RAB29, KHDRBS1, NTAQ1, KIF15, SUPT20H, BRK1, TIAM1, PRR5L, SPATA13, ATP5PO, DCP1A, XCL2, FAM199X, ASAP1, ZNF395, ATP5F1B, CGGBP1, ZNHIT6, GNA15, ACADM, DDX54, LBR, PLAU,
RPL36A, ATP5MC3, JAK1, ANKRD28, ARL5A, AK1, U2SURP, RPL30, NCBP2, TOMM70, CNOT6, CNOT2, MED12, RPS8, GNL3, CEP83, TRPS1, LTA4H, PHF6, MAP3K15, EEF1A1, STK26, ACO1, SHISA5, RPL32,
NRP1, CAMSAP3, EIF2B1, MED11, FOXL2, ARRDC2, NPEPPS, SOX12, VGLL4, GNPNAT1, GNG4, COA4, MRPL43, MRPS15, UBAP1, NFRKB, LPCAT1, RPS27A, ARSL, COX7C, ITPA, MRPS17, PMPCA, NONO, KCTD14,
KYNU, COX7A2L, ZNF33B, S100A9, ZNF718, ASMTL, CNKSR3, INCENP, BATF3, LEPROT, CWC27, XPNPEP1, GALNT6, RPS14, IMMT, RNF212, C6orf120, POTEE, PPP3CB, BEX3, RPS4X, WDR6, AGPAT5, NSD2, PNRC2,
XAGE1A, LAS1L, TMEM239, EPS8, TCF24, RPL27A, TIMMDC1, FNIP2, KAT6B, ZNF84, AOC2, NCAM2, CCDC18, PPFIA4, SDCBP, NRDC, DSCAM, OAF, TKT, PRKAA2, SLC6A6, GOLGA8A, PFDN5, ERP29, FAM86B1,
PSPH, PCDHGA5, PCCB, EXOSC7, ZNF438, RABGGTB, GAS2L3, NFIB, HOXA6, DMRTA1, ATP5MC2, POLK, USP13, VHL, CCNG1, SMIM20, STK35, CMC1, CD200R1, SELENOH, PCBP2, TOPORS, OR4C6, STC1, TPD52,
CMSS1, RMP64, UBE2E2, ESF1, MTREX, SARS1, METAP1, ZSWIM7, ZRANB2, CACUL1, USP24, NOTCH2, TRABD2A, HNF4G, HADHA, RSBN1, COX6A1, DYNC2H1, SRGAP2C, MRPL16, DSG1, TMLHE, SLC25A3, POU2F1, ELP6,
VCPIP1, ACAD10, HYI, DMAC1, ATP5MC1, FMR1, H2BC9, OOEP, PAK4, RPS7, MAP3K21, LRRK1, TMED5, LPP, FOXJ3, ZNF626, RPL12, INTS13, DNAJC22, PLIN2, CCDC88A, CDK1, LIAT1, MYG1, BNC2,
KALRN, ZNF33A, SPIN4, METAP2, GIPC3, MRPS35, ANKZF1, MKRN2, CLNS1A, NEK6, NELFA, GPN3, MRPS30, ARPC3, NIPSNAP2, RPS25, CD68, ATXN2, CALM3, SNRNP35, TCF7L2, SLCO1B3, CDC40, DDX11, FOXL1,
EIF2A, GSTO1, TMBIM6, OS9, PPIE, AGTPBP1, SNRPF, CPNE8, C5orf34, PCF11, RSL24D1, TRIM55, ZNF680, SBNO1, DBT, WDR59, PARS2, NSUN4, IGF2BP2, MAVS, LDHB, ACSL4, TMPO, MGME1, MYH10,
MAGEB2, GPHN, ACACA, OXNAD1, RPS17, STAG2, EXOSC5, TXNDC12, RPL14, DEPDC1, TASP1, RPL22L1, NPM1, ALG13, RPL18A, ZNF721, ELOVL6, PHF14, CYB5R5, ATG4C, ZBTB10, APPL2, FKBP1A, KCNQ3, CDA,
IMPDH2, CALHM2, SETD5, SARNP, ST6GALNAC4, TBK1, ZNF169, RPS11, ENTPD6, ERICH5, TXNDC17, C10orf95, IMPA1, BHMT2, TUBA3E, HAUS6, PAICS, RUMY4, LZTFL1, RPS18, KIAA0586, SHMT2, XPO7, TBC1D1, DPH5,
ZNF732, EBPL, ITPR1, HMGB2, RPS28, PFN2, KDM1A, ATP5F1A, DBNDD1, NAA25, SYNJ2, DARS1, EDEM1, BCL2L15, LSM3, EEF1B2, RBMX2, COX14, SLC5A3, NKRF, CYRIB, TFB1M, CSTB, FGF13, DCAF5,
MRPL37, PABPC1, PHF23, RLIM, SHMT1, FLVCR1, MLH1, RBBP9, RPL36, BACC1, DHDDS, FRRS1, CSPP1, POP5, GPSM2, UQCRC1, MICOS10-NBL1, TCERG1, CPT2, SCAMP1, ARHGEF3, WASHC4, SLCO1B1, DEPDC1B, NUP88,
BRWD3, TBC1D4, KDM2B, TMA16, AKIRIN2, SSRP1, PRDM4, RACGAP1, TMEM69, CFAP251, CSNK2A2, TM4SF18, PPP1CC, ZNF730, UBE2E1, ASXL1, RPS23, GNPDA2, DCAF16, DMKN, NFYC, TAMM41, TMA7, DMAP1, LIMA1,
ATP5PB, TPD52L1, C21orf91, EFR3A, PDHB, PRKCA, RPL7A, IDH3G, CHCHD10, NDUFAF3, DBI, PAG1, CHRAC1, PCED1B, GABPA, RITA1, APEH, MTMR9, HCAR3, ABCA1, DARS2, CHMP2B, FAF1, LPCAT3, LAMTOR5,
RPL3, TMEM135, KIF2A, PPHLN1, DCTN3, SCAMP5, BRD8, EIF4A1, PNPO, SNX2, CCDC77, AREG, ZCCHC3, BTG3, NASP, ZFAT, CFAP20DC, GTF3A, ZNF165, UGCG, TSFM, NDRG1, PPARG, TRAPPC1, ZNF654,
ZNF217, CYTIP, PYGB, RAP1A, MRRF, EPS15, MRPS25, PNPLA4, ENO1, DOCK7, APOL1, RAPGEF5, RIMKLA, GIT2, AKAP10, LRATD2, CSF1R, RPL23A, INTS8, MRPL42, SFTA2, OXSR1, GFOD2, TELO2, PGM1,
TMEM70, GNS, UROD, HDAC1, YWHAE, ALPK3, UGT8, ABHD10, CAND1, SOAT1, RPL27, QARS1, SEC61G, GTF2E2, TRNT1, C12orf75, PRR7, ZNF280C, RRM2B, LRPPRC, SCARB1, ARHGAP19, RPS16, PRSS3, SLC25A5,
EIF3E, VAMP5, PHLDA1, PARPBP, RPS27, RPL18, CMTM7, NAP1L1, ARHGAP42, RFX5, ARFGEF1, PMS1, UBE2R2, TADA3, SYNGAP1, CCT8, POLR2H, SLC27A5, ABCB7, ATF7, FAM216A, TAC4, NPRL2, STIL, SLC25A53,
TAF1, AIFM1, THUMPD3, EREG, PDPK1, ARLN, XIAP, RPL22, TSC22D1, NACA, LIMD1, CNTROB, ZBTB33, AOC3, RPS13, ECT2, FSBP, PHB2, RALGPS2, LONRF1, RPS10, BTBD3, SEMA3E, HMBS, GPBP1L1,
ETFB, TMEM150B, ANP32B, TRNAU1AP, NCKIPSD, RTCA, HMGB3, RPL21, UBR5, ZNF667, ARHGEF7, RNLS, HDAC8, RPL13A, FUNDC2, OVOL1, SLC25A26, PIP4K2C, TBC1D31, TFCP2, SLC4A8, UBA3, TRIM33, BTF3L4, CHMP4B,
GTF3C6, ZFAND1, ANAPC5, PRTFDC1, CDKN2A, MRM3, PLEKHA6, NGLY1, FANCD2, AGL, TSEN2, RUMY2, PRPF38A, PKIB, PTPN13, WASF3, RPS6, ZNF141, SNX16, YBX1, UPF3B, KICS2, GJB7, TMSB10, PGAM4,
CTDNEP1, CST7, UTP25, MRPL11, GNAI2, NUP37, HMGA1, ENO2, DPH6, KDM4A, MAP2K7, SINHCAF, RNF10, ARL14, SLCO4A1, HIP1, TCEAL9, CHD7, TTF2, ZNF701, FGGY, PUDP, ERCC6L, PKN2, P4HA1,
SEPTIN10, RPL5, SMARCC1, EPN2, PPP1R3B, WASF1, TASOR, SHOC1, FBL, DENND2A, SLTM, PPIP5K2, NME2, LRRN4, MAP7D3, GTF2H3, RPLP0, BCAT1, CCDC125, PTBP2, TPI1, CDC7, B4GALT5, UBE2W, PRPSAP2,
LDOC1, PTPRG, TERT, F2R, PLOD2, SYT14, RFT1, ZFTA, DTD1, RAD54L, PAX8, MRPL45, TRAP1, PAIP2, RPS19, HPS3, THNSL1, RPL37, ABTB3, RPS3, KIF24, E2F5, NCAPG, MRPL24, ZNF280A,
TTC19, PRMT3, RPS12, HSFX1, MYL6B, GAPDH, RPL26, ZNF605, RPS9, CXADR, ANXA1, ATF7IP, KCNN4, PPWD1, PYM1, PIAS2, DDX43, IDS, NDC1, CRTAP, SIGMAR1, GATC, TAS2R38, RCC2, ZNF560,
KDM3A, XRN2, NSA2, RPS3A, ARL6IP4, DFFA, CYBA, CTSC, AURKB, KAT2A, CT83, SKIC3, RLF, SORBS1, RPS24, HOOK1, GNG5, SUMF2, HS6ST2, COQ3, GLIS3, NEFM, PLEKHF2, MAP4, RPL37A,
DAZAP1, PFKM, ATG7, ZP3, HNRNPA1, PHF8, RBBP7, RIPK2, GRIN2D, DDHD2, POLR2G, ATP11C, ZNF589, MTAP, KRTAP11-1, HENMT1, RPL35A, EEF1G, EIF3D, ST6GALNAC5, SLC39A10, FUBP1, SNX9, PRIM1, WDR12,
YARS1, FRG1, TFPI, KMT2A, USP25, SDHAF3, ODF2L, FAM162A, TPT1, SFMBT1, TPGS2, COIL, LAGE3, PPP2R2A, MAPKAPK5, NUP210, RPL10A, DNAI3, CHMP4C, MRPL39, TRMT13, SLC4A7, EIF2B3, HPRT1, MTMR14,
BTC, USP33, POLR1E, WDR54, BTN3A3, CHURC1, ZCCHC7, HSDL2, BRDT, ZNF740, MTF2, WARS2, NR5A2, ADTRP, PPP1R14B, FANCG, CASP8, NFXL1, NT5E, ITGB3BP, RHOA, MTUS1, FXYD5, RPL31, RPL41,
ABCB9, CNOT1, CCDC51, BCL9, PM20D2, PTMA, WASHC5, ACADVL, MLEC, MTRFR, TGIF2, NDUFV1, RPS2, CADPS2, ZNF706, COX15, CPVL, APPL1, C5orf63, ZNF300, CZIB, SMIM10, PGK1, PRR13, HDDC2,
ZYG11A, POLD3, HOXA4, TCEANC2, ZNF665, HOXA2, NUP107, TOM1L1, HAVCR1, SCGB3A2, WNK4, MRPS6, DENND6A, RPL9, CTHRC1, QRICH1, RPL15, LAPTM4B, FBXO32, ELOC, SLC6A11, GNPDA1, TMED8, MICB, LIAS,
UACA, SMAGP, THOC2, SSX3, FIP1L1, RPSA, ZFP82, CAVIN3, DTX3L, ASPH, HMGN2, SMU1, MTBP, MRPL10, SMAP2, COX7B, EIF4EBP1, TERF1, KCTD6, RRAGA, CCBE1, STOML2, ATPAF1, ECI2, EIF4B,
LMNB1, MPHOSPH9, PABPC4, RPL39, PHKG1, BAZ2A, SCD, TRNP1, PTGR3, CATSPERZ, HSPA4L, EXOSC8, RPL35, LRRC40, CNTNAP2, COPZ1, ZNF440, UBL5, C18orf54, CENPH, PIP4K2A, ADGRE5, RNF220, MASTL, PABIR2,
GTF2B, ZMYM1, UBA52, TBC1D3D, UHRF2, TIMD4, PSRC1, SPRED3, RICTOR, YBX3, ITGA5, RPL4, ARHGAP29, ZUP1, RPL17-C18orf32, RAB2A, BCL10, RBMS2, C1orf50, PCDHA11, EIF4G3, MRPL48, CENPV, RPS5, RPS15,
SLC35E3, PTGS1, THOC3, ERBIN, PACRGL, TSPYL4, MRPL13, ARHGAP18, C3orf38, MRPS9, IPO8, KLHL9, HNRNPH2, EEF2K, ERICH1, FRAT2, SGO1, DAZAP2, TMCC3, ASRGL1, LARS1, NCAPD2, SF3B3, MED13L, MYLK,
RPS21, CMAS, PCYOX1L, OLA1, ZNF532, BBX, CAAP1, KNTC1, ATP5IF1, TNFRSF25, MUTYH, ZNF138, VIRMA, RPL38, LBHD1, SNRPD2, STAT6, UST, RAB3B, PRDX1, MCCC2, DCAF12, SSR4, ZSWIM6, PXMP2,
AK2, BNIP3L, LETM2, UNC13D, ZC4H2, ZNF121, ATP5MG, RPL19, OSBPL10, OGT, HOXC10, COQ8A, EIF3H, WDR35, OXSM, UQCRH, UBXN8, SRSF12, NABP2, RFC5, PRDX3, NOB1, HINT2, VOPP1, RPL29,
NEB, TOMM7, RPL8, FMNL3, SPRY1, GDNF, TM4SF1, FGFR4, ZZZ3, DHX32, ZFP1, AEBP2, RTL8A, PSIP1, OXA1L, STAU2, FOXO3B, PRDM10, TOP2B, ZNF232, CUL4B, SRBD1, H1-3, RPL11, SAV1,
RPL36A-HNRNPH2, MTFR1, ZNF257, ATP6V1C1, NOAZFP, GBE1, WAC, COX10, RPL23, KDM4C, ELP3, AFG2A, TBC1D30, RPL7, SRSF9, PARD3, CDK4, STRIP2, RPS20, ECHS1, HOXA10, POLR1D, PLS1, TMF1, HOXA3,
DDRGK1, SCAF11, PTCD2, CFAP68, KIF2C, PLEKHA5, SNX5, SLC25A36, COPS5, IKZF5, SERF1A, BNIP3, CCDC85B, RPS15A, UPRT, IPMK, CHCHD2, RPL28, RPL6, SUDS3, RPL34, DCP2, FKBP5, TPP2, SNRPA,
PIK3R4, RACK1, SS18L2, TRIT1, KSR2, GABRR1, BBS7, ABCC2

Set: GSE193258,GSE193259 9 V 15 OSIMERTINIB HUMAN
Study: GSE193258, GSE193259
